# CPC018 A375 6H-ski ii-10.0

Organism: Homo sapiens
Source: Enrichr library LINCS L1000 Chem Pert
Set type: genes differentially expressed after treatment with a drug or compound
Resource: https://clue.io/

Up-regulated or higher (54):
- AGO2 (argonaute RISC catalytic component 2)
- ALDOB (aldolase, fructose-bisphosphate B)
- AMPH (amphiphysin)
- AMT (aminomethyltransferase)
- AMZ2 (archaelysin family metallopeptidase 2)
- BCKDK (branched chain keto acid dehydrogenase kinase)
- BCL10 (BCL10 immune signaling adaptor)
- BSPRY (B-box and SPRY domain containing)
- C5 (complement C5)
- CASKIN2 (CASK interacting protein 2)
- CCDC144A (coiled-coil domain containing 144A)
- CDHR1 (cadherin related family member 1)
- CREB3L1 (cAMP responsive element binding protein 3 like 1)
- CRTC3 (CREB regulated transcription coactivator 3)
- CRY2 (cryptochrome circadian regulator 2)
- CTF1 (cardiotrophin 1)
- DHRS2 (dehydrogenase/reductase 2)
- DICER1 (dicer 1, ribonuclease III)
- DTX3 (deltex E3 ubiquitin ligase 3)
- ERLIN1 (ER lipid raft associated 1)
- GRN (granulin precursor)
- HHEX (hematopoietically expressed homeobox)
- HSP90B1 (heat shock protein 90 beta family member 1)
- HSPH1 (heat shock protein family H (Hsp110) member 1)
- IGHM (immunoglobulin heavy constant mu)
- ITGA2B (integrin subunit alpha 2b)
- KLHL35 (kelch like family member 35)
- MELK (maternal embryonic leucine zipper kinase)
- MNAT1 (MNAT1 component of CDK activating kinase)
- NR0B1 (nuclear receptor subfamily 0 group B member 1)
- NR0B2 (nuclear receptor subfamily 0 group B member 2)
- NREP (neuronal regeneration related protein)
- PHGDH (phosphoglycerate dehydrogenase)
- PKP3 (plakophilin 3)
- PLP1 (proteolipid protein 1)
- PLS1 (plastin 1)
- PLS3 (plastin 3)
- PLXNB1 (plexin B1)
- PODXL (podocalyxin like)
- POLE2 (DNA polymerase epsilon 2, accessory subunit)
- POP5 (POP5 ribonuclease P/MRP subunit)
- PRB1 (proline rich protein BstNI subfamily 1)
- PTK2B (protein tyrosine kinase 2 beta)
- RFX1 (regulatory factor X1)
- RIMS2 (regulating synaptic membrane exocytosis 2)
- RNASEH2A (ribonuclease H2 subunit A)
- SERPINB3 (serpin family B member 3)
- SLC30A10 (solute carrier family 30 member 10)
- SLC38A6 (solute carrier family 38 member 6)
- SMC1A (structural maintenance of chromosomes 1A)
- SPPL2B (signal peptide peptidase like 2B)
- SQLE (squalene epoxidase)
- SRPK3 (SRSF protein kinase 3)
- SYNGR3 (synaptogyrin 3)

Down-regulated or lower (15):
ASAP2, ATP1B1, BEX4, CALU, CCNC, DAXX, DDR2, EYA2, GM2A, GNG5, ID4, NPAS2, TANC2, YRDC, ZNF821
